# furfural

Organism: Homo sapiens
Source: Harmonizome dataset LINCS L1000 CMAP Chemical Perturbation Consensus Signatures
Set type: small molecule perturbation
Association: gene-small molecule associations by differential expression of gene following small molecule perturbation
Measurement: gene expression by L1000 assay

Increased expression (2):
- SSBP2 (single stranded DNA binding protein 2)
- NUDT9 (nudix hydrolase 9)

Decreased expression (1):
- GAPDH (glyceraldehyde-3-phosphate dehydrogenase)
